Organism: Mus musculus (genes given as human orthologs)
Source: ChEA3 benchmark signatures
Content: genes that go down after a single transcription factor is knocked out, knocked down or overexpressed (GEO study)

Genes (156):
ADPRM, UBA5, FRMD5, FKBP1B, RNF34, DNASE1L2, BTG2, ARHGEF5, MROH1, WNT4, ABCD4, DEFB1, ATP6V0B, GTPBP2, MEG3, NEUROD1, INSRR, MX1, FOXA2, GABARAP, H3C2, GCH1, TMPRSS2, GPD2, P2RX4,
GAA, PAX6, CDKN2B, SCG5, G6PC2, GLMP, PPP1R1A, PREPL, ARFGAP3, DNAJB2, PHLDB2, UFC1, PDZK1IP1, TTR, AOX1, BLCAP, PDGFA, H1-2, COPZ2, DIO1, FYRD1, PIGR, DAP, CNPY2, TRAPPC1,
HSD17B11, ADORA1, SIAH2, PCSK1, TENT5C, ANXA5, TH, ACTA2, HTATIP2, PAPSS2, SYTL4, ECE1, GFRA3, IGFALS, GBF1, PDX1, NIT1, GAD1, TMEM229B, ERGIC3, INPP5J, ITM2C, CXCL9, HSPA1B, TSPYL4,
IL1R1, FLCN, MAGED1, PROM1, CYFIP2, PTTG1IP, HSPA1A, GRIN2C, AGL, RAB24, MBD6, ABCD3, GNPDA1, TBCE, LDLR, NDRG1, PTPRN, GNG12, RASD1, MYH14, CIB2, STXBP1, NAGA, DCX, PARP6,
CADPS, BTRC, COG6, IP6K1, TMEM119, APBB1, FAM151A, ARSA, NNAT, SLC2A2, PPM1B, NR4A1, MAGED2, TCTA, SMAP2, ERO1B, VPS37B, TBC1D24, SPSB2, SARAF, SLC12A7, GOLGA4, RPS6KA2, DMPK, DDC,
HSPA4L, FHDC1, HDAC6, SEPSECS, PTPRF, ENO2, CHIC1, SNHG11, PARP8, CACNB3, STX5, PRRG2, SLC22A23, ZFR2, COX6A2, BMAL1, MDM2, POSTN, MTHFR, KAZALD1, IFT20, DENND4C, TSPAN7, RCAN3, WSB2,
NQO1, WDR6, ARL3, ACY1, FRZB, ZC3H3

Experiment: MYC ACTIVATION MOUSE GSE4356 CREEDSID GENE 752 DOWN
